Organism: Mus musculus
Source: Enrichr library RNA-Seq Disease Gene and Drug Signatures from GEO
Set type: genes differentially expressed between conditions of a GEO RNA-seq study
Resource: http://www.ncbi.nlm.nih.gov/geo/

Up-regulated or higher (498):
Rpl18, AC149090, Fen1, GM10719, Kat2b, Itgav, Hand2, mt-Nd4, Emilin1, Spc25, Plin3, Knstrn, mt-Nd2, Cct7, Psmd2, Btg3, Ftl1, Cdca3, Mcam, Rpap1, Gm12191, Top2a, Sec16a, Maged2, Ece1,
Stt3b, Cd59a, Ckap4, Rps15, Rev3l, GM10718, Nid1, Cct2, Hspa5, Hacd3, Rpl7a, Rpl28, Sox4, Slc38a10, Cdkn1c, Sc5d, Obscn, Anln, Copa, Rhob, Ttyh3, Gtse1, Krt8, Hmmr, mt-Co2,
Egln1, Shmt2, Fdft1, Mia3, Enc1, mt-Atp6, Msmo1, Plod1, Psmb7, Olfml2b, Ttn, Fnip1, Slc2a3, Tgfb2, Srpra, Gfpt2, Parm1, Impdh2, Pitpnm2, Mov10l1, Dusp9, Atp13a2, GM10801, Tmsb4x, Dctpp1,
Rpl10, Prkcsh, Ncaph2, Atp6v0c, Dynlt1b, Selenon, Rps6, Gxylt1, Macroh2a2, Rpl6, Hyou1, Podxl, Rpl29, Atf6, Txndc5, Kif21b, Fbn1, Slc4a1, Rnf4, Lamb1, Adgra3, Rpn2, Jpt1, Gsn, Itga5,
Pcgf3, Lgals1, Gpat4, Pbdc1, Tubb4b, Rpl27-ps3, Myl4, Ubr4, Rpl19, Ext2, Adam17, Akap12, Vim, Tnc, Uba1, Kdm5c, Tbx20, Rps2, Lrp1, Rbm15, Loxl2, Baz2b, Phgdh, Sesn3, Cd63,
Hspg2, Pole, Gm13167, D5Ertd579e, Ankrd50, Rps16, Lig1, Greb1, Gm10163, Ddah1, Dst, P3h2, Zfp992, Nipbl, Igsf3, Scd2, Aurka, Prelid1, Antxr2, Psmc3, Plk2, Tacc2, Stab1, Mmp15, Tubb5,
Ipo4, Fbn2, Hspa8, Edem1, Nppb, Cic, Gramd1b, Tmem132a, Tuba1a, Myl7, Prdx4, Gm20431, Kdm6a, Gps1, App, Heg1, Xylt2, Idi1, Ctsd, Apex1, mt-Nd4l, Rpl23a, Gm26992, Col12a1, Psmb6,
Acaca, Pdia4, Rpl13a, Rtl8b, Ddx46, Numa1, mt-Nd1, Fabp5, Plekha1, Rps27a-ps3, Dennd4b, Col4a6, Fndc3b, Nt5dc2, Taldo1, Myo1b, Col1a1, Fkbp10, Sars1, Itpr1, Tagln, Maged1, Tmsb10, Rcn3, Pxdn,
Pa2g4, Mbtps1, Idh1, Aebp1, Mfge8, Mki67, Tmeff1, Dock7, Copg1, Lrp5, Gm28043, Nfatc1, Cdkl5, Sh3pxd2a, Ucp2, Dnajb12, Cd93, Gdi2, Rab4a, Ppp3cb, Setx, Glg1, mt-Nd5, Bmpr2, Hmbs,
Kdm5b, Ppp1r37, Daam2, Myh7, Tacc3, Ptprb, Dpysl3, GM10800, Plvap, mt-Co1, Ephb4, Sfxn1, Vamp7, Nectin2, Tmem131, Tpi1, Impdh1, Dpp3, Lama1, Cuedc2, Hyal2, Dkk3, Sort1, Gm3005, Fdps,
Cfl1, Npnt, Snap29, Rpl10a, GM10721, Tmem97, Scarb1, Lrrc59, Ugp2, Rpl7l1, Creb5, Itm2a, Ca2, Mtap, Iqgap3, Asnsd1, Mcm6, Snrpb, Pygb, S100a10, Atp7a, Angptl2, Bmp7, Cep350, Slc39a8,
Xpnpep1, Drosha, Fcho2, Tent5a, Ldlr, Ldha, Rpl3, Rpl13, Rcn1, Eif2s3x, Rbm3, Fmr1, Dhcr24, Gm2223, Man1a2, Lmbr1l, Narf, Nomo1, Mrc2, Erbb2, Alas2, Cspg4, Rrbp1, Paics, Gypa,
Rnd2, Greb1l, Map2k2, Cdc27, Vcan, Kars1, Hba-a2, Nusap1, Colec12, Rrad, GM10717, Dchs1, Wdfy3, H1f0, Syne2, Xirp1, Gm10359, Stmn1, Prpsap1, Arhgdia, Psme4, Ddx3x, Aars1, Gaa, Ntn1,
Zdhhc5, Lama4, Slc38a2, Hba-x, Cd24a, Rpl15, Cenpe, Stk39, Lman1, Sparc, Adipor2, Nid2, Edem3, Bgn, Hspb1, Mis12, Sptb, Gm8797, Atp6-ps, Colgalt1, Aqp4, Btg2, Peak1, F2r, Rpl36,
Aldoa, Mtch1, Incenp, Tfrc, Col5a1, Eif3b, Phtf2, Rbfox2, Lats2, Pld3, Faf1, Clu, Thsd4, Dhcr7, Hbb-bh1, Hmgcs1, Rassf8, Fam8a1, Ccdc80, Acat2, Ergic2, Epha2, Ccnf, mt-Co3, Slc16a3,
P4hb, Golga4, Adipor1, Rpsa-ps10, Sel1l, Tubb2b, Psma4, Dcbld2, Ank1, Itga6, Creb3l2, Dlk1, Hdgf, Epb41, Anxa2, Ndn, Nfya, Gm28438, Tcp1, Mtrnr2l7, Fn1, Myo1c, Rnf141, Lpar3, Eif2d,
Plk1, Mvd, Wnt2, Krt19, Bnip3, Gm9843, Ctsa, Ccdc186, Col5a2, Cemip2, Ncaph, Man2a1, Fasn, Ccna2, Dcaf8, Thbs1, Isca1, Rplp0, Sqle, Gpc3, mt-Nd6, Akt1, Hba-a1, Itgb5, Klhl30,
Pnpo, Nfe2l1, Gm7816, Bsg, Ap2a2, Ccni, Cyp51, Eng, Prdx2, Ube2z, Nppa, Ppp1ca, Col18a1, Wnt11, Parva, Ptk7, Klf3, Prc1, Tmem38b, Leprot, Ccn2, Ctsl, Mfap1b, Pgam2, Ercc6l,
Rpl8, GM20388, Nhsl1, Hspb7, Necap1, Eif3f, Sdc3, Nrp2, Wnt5a, GM21967, Rpl18a, Tecr, Gm5537, Usp5, Gm10182, Pcyox1, Eef2, Chmp7, Slc25a37, Cdh3, Lgmn, Itm2c, Prdx6, Rpl24, Insig1,
Gm4294, Eif3e, Ccn1, Spta1, Hbb-y, Arhgap11a, Pip5k1c, Rpl41, Bmp4, Ddb1, Pkdcc, Pgam1, S1pr1, Scd1, Arl5b, Gm12671, Plod2, Hk2, Fads2, Farp1, H2az1, Tuba1c, Adam19

Down-regulated or lower (495):
Ablim1, Aco2, Acta1, Acta2, Actb, Actc1, Actg1, Actn1, Actn4, Actr2, Actr3, Adcy1, Adcy5, Adcy6, Add3, Afdn, Ago2, Ahnak, Alcam, Ank3, Anp32a, Anp32e, Aplp2, Arfgef1, Arglu1,
Arhgap1, Arhgef12, Arid1a, Arih1, Arl5a, Asb2, Asph, Atp13a3, Atp1b1, Atp2a2, Atp2b1, Atp5f1a, Atp5f1b, Atp5f1c, Atp5mc3, Atp5pb, Azin1, Bclaf1, Bmpr1a, Brd2, Bzw1, Bzw2, Cacna1c, Cacna1h, Cacna2d2,
Calm2, Calu, Canx, Cap2, Capn6, Caprin1, Capza1, Casq1, Cavin1, Cbx5, Ccdc141, Ccnd2, Ccng1, Ccnt2, Cdc23, Cdc42, Cdc42bpb, Cds2, Cdv3, Celf1, Cgnl1, Chchd2, Chd4, Clic4, Cltc,
Cluh, Coa5, Col2a1, Col4a1, Cox4i1, Cox6a1, Cox6b1, Cox8a, Coxfa4, Cpsf6, Cpt1b, Crip2, Crk, Cs, Csnk1a1, Csrp2, Ctnna1, Ctnnb1, Ctnnd1, Dag1, Ddi2, Ddx17, Ddx39b, Ddx3y, Ddx5,
Ddx6, Dek, Des, Dhx15, Dhx9, Dicer1, Dld, Dlst, Dstn, Dync1li2, Eef1a1, Eef1b2, Eef1g, Ehbp1l1, Eif2s3y, Eif3a, Eif4a1, Eif4a2, Eif4e, Eif4g1, Eif5, Elavl1, Eml4, Enah, Epb41l3,
Ephb3, Erbb4, Etf1, Etfa, Ewsr1, Fam168b, Fbxo32, Fermt2, Fkbp1a, Flna, Flnc, Fstl1, Fubp1, Furin, Fus, G3bp1, Gapdh, Gdi1, Gfm1, Ghitm, Gls, Gm10076, Gm10123, Gm10240, GM11518,
Gm13237, Gm13370, Gm15500, Gm17131, Gm17132, Gm20716, Gm21092, Gm21596, Gm28635, Gm29216, Gm2956, Gm42927, Gm45038, Gm5641, Gm7536, Gm9794, Gnai2, Gnas, Gpx3, Grb10, Gtf2i, Gucy1a1, Gyg1, Gys1, H3f3a,
Hadha, Hapln1, Hcn4, Hif1a, Hk1, Hmga1, Hmga2, Hmgb1, Hmgb2, Hmgn2, Hnrnpa0, Hnrnpa1, Hnrnpa2b1, Hnrnpa3, Hnrnpab, Hnrnpc, Hnrnpd, Hnrnpdl, Hnrnpf, Hnrnph1, Hnrnpk, Hnrnpl, Hnrnpm, Hnrnpu, Homer2,
Hsp90ab1, Hspa4, Hspa9, Hspd1, Idh2, Idh3a, Igf1r, Igf2, Igf2bp1, Igf2bp2, Igf2bp3, Igf2r, Igfbp5, Igfbpl1, Immt, Inppl1, Ipo11, Ipo5, Ipo7, Ivns1abp, Kdm5d, Kdr, Khdrbs1, Kif5b, Kmt5a,
Kpnb1, Ktn1, Laptm4a, Larp1, Lars2, Lbh, Ldb3, Leng8, Lmnb1, Lpgat1, Lpp, Lrpprc, Lrrfip1, Luc7l2, Luc7l3, Macf1, Magi3, Map1b, Map3k20, Map4, Mapk1ip1l, Mapk8ip3, Mat2a, Matr3, Mdh1,
Mdh2, Mdk, Mdn1, Meis1, Mest, Mib1, Mical3, Mid1, Mlec, Mllt6, Mmd, Mob1b, Morf4l1, Mpped2, Mrfap1, Msrb3, mt-Cytb, Mtpn, Mybbp1a, Mybpc3, Myh6, Myl1, Myl2, Myl3, Myl6,
Myl9, Myocd, Myom1, Naa15, Naca, Nap1l1, Nasp, Nav2, Ndufs1, Ndufs2, Nebl, Nedd4, Nes, Nexn, Nfat5, Nisch, Nop58, Npm1, Npr3, Nsd1, Nsd2, Nucks1, Nucleolin, Nudt3, Nup153,
Nxf1, Odc1, Oga, Ogdh, Ogt, Otud4, Pabpc1, Pabpc4, Pabpn1, Pak2, Pakap, Palld, Pam, Pcbp2, Pdcd6ip, Pdlim5, Peg3, Pfkp, Pfn1, Pgk1, Pgm5, Pign, Gpi1, Pja2,
Plagl1, Plxna4, Plxnd1, Pnisr, Pnn, Polr2m, Ppfibp1, Ppia, Ppp1cb, Ppp1r14c, Ppp2r5a, Ppp4r3a, Prdx1, Prkaa2, Prkab2, Prkci, Prpf8, Prtg, Psap, Psip1, Psme3, Pspc1, Ptgfrn, Ptma, Ptpn11,
Ptprf, Purb, Qki, Rac1, Ranbp2, Rap2c, Raph1, Rbbp4, Rbbp7, Rbm25, Rbm39, Rbms1, Rbpms, Rdx, Rhoa, Rnf10, Rock1, Rock2, Rpl10-ps3, Rpl14, Rpl22, Rpl27a, Rpl3-ps1, Rpl31, Rpl9,
Rplp1, Rps10, Rps12, Rps13, Rps24, Rps27, Rps27a, Rps3, Rps4x, Rsrp1, Rtn4, Ryr2, Samd4, Scn5a, Sdha, Sdhd, Selenot, Serbp1, Serf2, Sf1, Sf3b1, Sfpq, Sh3bgr, Slc25a3, Slc25a4,
Slc38a4, Slc6a6, Slc8a1, Smad4, Smg1, Smtnl2, Smyd1, Snrnp70, Snx5, Son, Spata13, Speg, Sphkap, Sptan1, Sptbn1, Srf, Srl, Srp54b, Srrm1, Srrm2, Srsf1, Srsf10, Srsf11, Srsf2, Srsf3,
Srsf5, Srsf6, Srsf7, Ssr3, Stard7, Strn3, Svil, Syncrip, Synpo2, Synpo2l, Taok1, Tardbp, Tdg, Tfdp1, Tgfb1i1, Tgfbr3, Tgm2, Thbs4, Tmbim6, Tmem123, Tmem245, Tmod1, Tnks2, Tnnc1, Tnni3,
Tnnt2, Tnpo1, Tnrc6a, Tnrc6b, Tomm70a, Top2b, Tpm1, Tpm2, Tpm4, Tpr, Tpt1, Tra2a, Trim35, Trim55, Trip12, Tsc22d1, Tspan9, Txnip, U2af1, U2surp, Ube2d2a, Ube3a, Ubfd1, Ubr5, Ugdh,
Uhmk1, Unc45b, Unc5b, Uqcrh, Usp7, Uty, Vcam1, Vcl, Vdac1, Wdr1, Wnk1, Wwc2, Xpo1, Ywhab, Ywhae, Ywhag, Ywhaq, Ywhaz, Zfp706, Zfr, Zfp568

Set: miR-92a-1 Heart Knockout GSE63813
Study: GSE63813
